Organism: Homo sapiens
Source: Enrichr library LINCS L1000 Chem Pert
Set type: genes differentially expressed after treatment with a drug or compound
Resource: https://clue.io/

Up-regulated or higher (93):
ACD ACTL7A AFF1 AK2 AKR1C2 APEH APOC1 APOE ARG2 ARHGAP33 ARHGAP35 ARHGEF15 ASGR2 ASRGL1 BCAT2 BRCA2 BTF3P11 BUB1 C2CD5 C5 CA4 CACNB2 CAT CAV2 CAV3
CBFA2T3 CCDC144A CCL25 CD177 CDH3 CDK6 CELSR3 CEP83 CGGBP1 COMMD4 CPNE6 CPOX CRYGB CSHL1 CTF1 CTSL DICER1 DNMT3L DSC2 EN1 EZH1 FADS1 FAM149B1 FAM153A FBP2
FBXO9 FOXE1 FRS3 FSCN1 FUBP1 FUS GCFC2 GLRA2 GNAT3 HDAC6 HK1 HS2ST1 HTR3A IGHM IKZF1 ITPR2 ITSN1 JPT2 KANSL2 MAPRE3 NPM1 NR0B1 NR0B2 OXSR1 PEG3
PKP3 PLS1 POLE2 PRPH PTBP2 RETREG2 RPS6 SDHAF3 SLC27A3 SMC1A SNCA TBC1D1 TCP10L3 UTP25 VAV3 ZNF821 ZNF862 ZSCAN32

Down-regulated or lower (89):
- ALPL (alkaline phosphatase, biomineralization associated)
- CLEC16A (C-type lectin domain containing 16A)
- CDC42EP1 (CDC42 effector protein 1)
- STAT5B (signal transducer and activator of transcription 5B)
- ATP2C1 (ATPase secretory pathway Ca2+ transporting 1)
- TLCD3A (TLC domain containing 3A)
- BAZ2A (bromodomain adjacent to zinc finger domain 2A)
- APC2 (APC regulator of Wnt signaling pathway 2)
- L1CAM (L1 cell adhesion molecule)
- CAND2 (cullin associated and neddylation dissociated 2 (putative))
- BBS9 (Bardet-Biedl syndrome 9)
- MAPKBP1 (mitogen-activated protein kinase binding protein 1)
- PTMA (prothymosin alpha)
- AP3D1 (adaptor related protein complex 3 subunit delta 1)
- MIR9-1HG (MIR9-1 host gene)
- AMOT (angiomotin)
- APC (APC regulator of Wnt signaling pathway)
- CTDSP2 (CTD small phosphatase 2)
- AKT1 (AKT serine/threonine kinase 1)
- KEAP1 (kelch like ECH associated protein 1)
- HMBS (hydroxymethylbilane synthase)
- DNPH1 (2'-deoxynucleoside 5'-phosphate N-hydrolase 1)
- CALCRL (calcitonin receptor like receptor)
- CAPNS1 (calpain small subunit 1)
- ANKRD2 (ankyrin repeat domain 2)
- C14orf93 (chromosome 14 open reading frame 93)
- EID1 (EP300 interacting inhibitor of differentiation 1)
- CEP85 (centrosomal protein 85)
- CCL18 (C-C motif chemokine ligand 18)
- BEND5 (BEN domain containing 5)
- DAXX (death domain associated protein)
- SPAG7 (sperm associated antigen 7)
- ATP6V0A1 (ATPase H+ transporting V0 subunit a1)
- ATP6V0E1 (ATPase H+ transporting V0 subunit e1)
- CAPRIN1 (cell cycle associated protein 1)
- ZC2HC1C (zinc finger C2HC-type containing 1C)
- ANGPT2 (angiopoietin 2)
- CCNF (cyclin F)
- ARL3 (ARF like GTPase 3)
- BLVRA (biliverdin reductase A)
- POP4 (POP4 ribonuclease P/MRP subunit)
- RGS2 (regulator of G protein signaling 2)
- GPLD1 (glycosylphosphatidylinositol specific phospholipase D1)
- ABCG1 (ATP binding cassette subfamily G member 1)
- SLC5A6 (solute carrier family 5 member 6)
- GRN (granulin precursor)
- CTNND1 (catenin delta 1)
- CDKN2D (cyclin dependent kinase inhibitor 2D)
- CDC23 (cell division cycle 23)
- NALF2 (NALCN channel auxiliary factor 2)
- CGA (glycoprotein hormones, alpha polypeptide)
- ME2 (malic enzyme 2)
- COX7C (cytochrome c oxidase subunit 7C)
- OXCT1 (3-oxoacid CoA-transferase 1)
- DENR (density regulated re-initiation and release factor)
- ARID3B (AT-rich interaction domain 3B)
- CLTA (clathrin light chain A)
- KIFBP (kinesin family binding protein)
- MAPKAPK2 (MAPK activated protein kinase 2)
- UBE2L6 (ubiquitin conjugating enzyme E2 L6)
- CDC25A (cell division cycle 25A)
- ASS1 (argininosuccinate synthase 1)
- ADRB2 (adrenoceptor beta 2)
- WASF3 (WASP family member 3)
- GABBR1 (gamma-aminobutyric acid type B receptor subunit 1)
- GNA11 (G protein subunit alpha 11)
- ITIH4 (inter-alpha-trypsin inhibitor heavy chain 4)
- PTPRC (protein tyrosine phosphatase receptor type C)
- XBP1 (X-box binding protein 1)
- AASS (aminoadipate-semialdehyde synthase)
- TMEM109 (transmembrane protein 109)
- STK10 (serine/threonine kinase 10)
- CPNE6 (copine 6)
- DNM1 (dynamin 1)
- BABAM2 (BRISC and BRCA1 A complex member 2)
- DNAJC22 (DnaJ heat shock protein family (Hsp40) member C22)
- RECK (reversion inducing cysteine rich protein with kazal motifs)
- ADSL (adenylosuccinate lyase)
- DUSP22 (dual specificity phosphatase 22)
- EPS8L2 (EPS8 signaling adaptor L2)
- EEF1D (eukaryotic translation elongation factor 1 delta)
- DLX4 (distal-less homeobox 4)
- COCH (cochlin)
- ESRRA (estrogen related receptor alpha)
- DHRS12 (dehydrogenase/reductase 12)
- PLSCR1 (phospholipid scramblase 1)
- ACO2 (aconitase 2)
- TCP11L1 (t-complex 11 like 1)
- EPHB1 (EPH receptor B1)

Gene set: CPC002 HA1E 24H-fccp-10.0
